# ARID1B

Organism: Homo sapiens
Source: CM4AI KOLF21J CRISPRi Gene Perturbation Atlas, Harmonizome

Up-regulated genes (202):
COL6A5, KCNK9, PHB1, RFK, ADGRG7, MYO1G, ZSWIM2, UQCR10, TNS4, BCL2L11, CARD18, NANOGNB, REN, SHISA8, HUS1B, PCDHGA8, COMP, COL17A1, PRSS33, TEX29, CFAP184, LRRD1, LAMP5, STEAP4, ACP4,
SAMD5, DRD3, CHRNG, S1PR1, XPNPEP2, CELA1, DLK1, SCGB1A1, OTOP2, HLA-DPA1, GZMM, MYOM2, MEPE, DIPK2B, PAX2, TSPAN8, LAX1, KEAP1, IQCF3, C8orf89, RNF39, CYB5A, PLD3, CHST14, SERTAD4,
C20orf144, SLC25A32, SLC26A4, KIF5A, PRDM13, SMYD1, GALNT5, IL17REL, TLR1, ISL1, SH3TC1, OR7C1, ADGRA1, ISM2, CPLX4, ARHGAP40, CDH17, OR2J2, TEAD1, LY96, LY6K, LRRN4, FBXO25, CARNS1, PRICKLE2,
FAM110A, OCIAD2, ACOT12, DNAJC22, LRRC49, HEATR9, TM4SF1, OXT, PSORS1C1, TCP11X2, CCDC122, RSPO3, COX8C, ABCA4, AKR7A3, ZC2HC1B, SLC27A5, SPINK13, BTLA, ORMDL3, ANXA13, TMPRSS3, OR4D2, COL20A1, HCRTR1,
BMP5, POLR2J, LRTM3, LTB4R2, SLC30A4, UBE2QL1, RPS6, NPC1L1, NECTIN2, NPNT, PEF1, UGT1A1, GLT1D1, NPFF, S100G, CYP2W1, WNT2B, SOX18, SPMIP2, RLN1, PLSCR2, GBP4, SLC22A9, MS4A4A, PRKACG,
RAB43, ERCC1, BOD1, ATG3, FBXO38, DHX36, TMEM275, QSER1, HAGH, SH3TC2, SLC17A6, TECTB, ADAM29, LPO, SRPX, KIAA1755, MAMLD1, FAM151A, PRR14L, PRH2, RGMA, COPG1, SRGN, TMPRSS11F, TPM3,
CCDC13, HCCS, CT55, GOLGA6L4, SLC25A45, FETUB, WFDC11, GSC, OTOP3, SNX30, TYR, ITGA11, WFDC6, PTGER4, CDCP2, PGBDF, GSTM5, TBX10, FHOD3, HCRT, IRGM, KL, ITGB3, SOCS6, CPA2,
WNT9B, LRRC63, COL8A1, PJA1, HIGD2B, CDKN2A, FTH1, CEBPE, PCDH19, LILRB3, FAM237A, HKDC1, SLC6A3, MNX1, CRHBP, RPAP2, GNG5B, CGB1, EBLN1, SYCP1, IPO13, S100B, RGCC, C2orf66, BARX1,
GOLIM4, C7orf33
